CRCGN016_MCF10A.WT.HP_24H:I17
Homo sapiens, Harmonizome dataset Carcinogenome Chemical Perturbation Carcinogenicity Signatures

ditiocarb-sodium-trihydrate 33.1 um perturbation at 24 h in MCF10A.WT.HP (Carcinogenome)

Set type: small molecule perturbation
Association: gene-small molecule perturbation associations by differential expression of gene following small molecule perturbation
Measurement: gene expression by L1000 assay

Increased expression (15):
DHRS2 GPC1 SSBP2 ADO CCP110 MAMLD1 AGR2 USP6NL RSF1 PPARG PSMD10 CLNS1A ALG8 SATB1 COMP

Decreased expression (8):
- CD320 (CD320 molecule)
- PPP2R5E (protein phosphatase 2 regulatory subunit B'epsilon)
- KIF20A (kinesin family member 20A)
- ACOT9 (acyl-CoA thioesterase 9)
- SLC5A6 (solute carrier family 5 member 6)
- ARID4B (AT-rich interaction domain 4B)
- TLCD3A (TLC domain containing 3A)
- TARBP1 (tRNA guanosine 2 -O-methyltransferase TARBP1)
